Organism: Homo sapiens
Source: Enrichr library LINCS L1000 Chem Pert
Set type: genes differentially expressed after treatment with a drug or compound
Resource: https://clue.io/

Up-regulated or higher (137):
ABLIM1, ACKR3, ACOT9, ACTC1, AOPEP, ARG2, ARID5B, ASS1, ATF3, BAMBI, BMP2, BST2, C1orf116, C1R, C1S, CALB1, CAPN1, CCL2, CELF2, CEMIP, CFB, CFLAR, CHMP6, CNN1, CRYAB,
CSF2RB, CSRP2, CXCL10, CXCL11, CXCL9, CYB5A, DDIT4, DDX3Y, DDX60, DENND2D, DES, DHRS2, DRAM1, EDN1, EFEMP1, EFS, EGF, EPB41L3, FGFR2, FGFR3, FHL1, FILIP1L, FLNB, FST, GBP1,
GBP2, GLUL, GPC1, HERC5, HLA-F, HSPB7, HSPB8, ICAM1, IDH2, IDO1, IFI27, IFI35, IFI44L, IFI6, IFIH1, IFIT1, IFIT2, IFIT3, IFITM1, IL1R1, IL32, IMPA2, IRF7, IRF9, ISG15,
ISG20, KRT19, KRT7, LAMP3, LCK, LCN2, LGMN, LMCD1, LOX, MFAP5, MN1, MUC1, MX1, MX2, MXRA5, NFKBIA, NUPR1, NXN, OAS1, OAS3, OPTN, OSR2, P3H2, PARP12, PCK2,
PDGFRL, PDZK1IP1, PGC, PKIG, PLBD1, PLSCR1, PPL, PRDX4, PRUNE2, PSMB9, PTGIS, RNF19B, RRAGD, RSAD2, S100A9, SERPINB9, SIAH2, SLC1A4, SLC2A6, SOD2, SPINT1, SPON2, STAT1, TACSTD2, TAP1,
TGFBR3, TNFAIP3, TNFAIP8, TNNC1, TPSAB1, TPSB2, TSC22D3, TUFT1, UBE2L6, USP18, VAMP8, WARS1

Down-regulated or lower (44):
- PHLDA1 (pleckstrin homology like domain family A member 1)
- IGF2BP3 (insulin like growth factor 2 mRNA binding protein 3)
- NRN1 (neuritin 1)
- BCHE (butyrylcholinesterase)
- LYPD1 (LY6/PLAUR domain containing 1)
- FABP1 (fatty acid binding protein 1)
- GLRX (glutaredoxin)
- ANXA1 (annexin A1)
- FOXG1 (forkhead box G1)
- SLC20A1 (solute carrier family 20 member 1)
- MET (MET proto-oncogene, receptor tyrosine kinase)
- HOMER1 (homer scaffold protein 1)
- FOSL1 (FOS like 1, AP-1 transcription factor subunit)
- PPARG (peroxisome proliferator activated receptor gamma)
- CCND1 (cyclin D1)
- HSPD1 (heat shock protein family D (Hsp60) member 1)
- XIST (X inactive specific transcript)
- STC1 (stanniocalcin 1)
- SRGN (serglycin)
- IDS (iduronate 2-sulfatase)
- GLIPR1 (GLI pathogenesis related 1)
- GEM (GTP binding protein overexpressed in skeletal muscle)
- ADORA2B (adenosine A2b receptor)
- CAMK2N1 (calcium/calmodulin dependent protein kinase II inhibitor 1)
- KYNU (kynureninase)
- STX1A (syntaxin 1A)
- NRP1 (neuropilin 1)
- ITPRID2 (ITPR interacting domain containing 2)
- LRRC17 (leucine rich repeat containing 17)
- NT5E (5'-nucleotidase ecto)
- COL6A3 (collagen type VI alpha 3 chain)
- LDB2 (LIM domain binding 2)
- EMP1 (epithelial membrane protein 1)
- NETO2 (neuropilin and tolloid like 2)
- HLA-DPA1 (major histocompatibility complex, class II, DP alpha 1)
- HSPH1 (heat shock protein family H (Hsp110) member 1)
- HOXB6 (homeobox B6)
- NCALD (neurocalcin delta)
- EGR1 (early growth response 1)
- DHFR (dihydrofolate reductase)
- SNRPF (small nuclear ribonucleoprotein polypeptide F)
- EGR3 (early growth response 3)
- DUSP6 (dual specificity phosphatase 6)
- CD44 (CD44 molecule (IN blood group))

Set: LJP006 HA1E 24H-selumetinib-10
